Gene set: BRD-A55594068_-666_MCF7_6.0_h_10.0_um
Species: Homo sapiens
Database: Harmonizome dataset LINCS L1000 CMAP Signatures of Differentially Expressed Genes for Small Molecules
Set type: small molecule perturbation
Association: gene-small molecule associations by differential expression of gene following small molecule perturbation
Measurement: gene expression by L1000 assay

Increased expression (14):
- VAMP1 (vesicle associated membrane protein 1)
- GAGE3
- HSPA6 (heat shock protein family A (Hsp70) member 6)
- VTCN1 (V-set domain containing T cell activation inhibitor 1)
- NCK1 (NCK adaptor protein 1)
- SCGB1D2 (secretoglobin family 1D member 2)
- IER5 (immediate early response 5)
- KRT23 (keratin 23)
- DNAJB9 (DnaJ heat shock protein family (Hsp40) member B9)
- AMIGO2 (adhesion molecule with Ig like domain 2)
- CXCL11 (C-X-C motif chemokine ligand 11)
- 1060P11.3
- ANXA1 (annexin A1)
- GABRP (gamma-aminobutyric acid type A receptor subunit pi)

Decreased expression (9):
ALOX5AP ASCL1 BACE2 CEACAM5 CST3 DACH1 MRPS2 MXRA7 RNF167
